Gene list: PH-797804_A-427
Species: Homo sapiens
Database: Harmonizome dataset Tahoe Therapeutics Tahoe 100M Perturbation Atlas
Description: PH-797804 perturbation in A-427 cell line (Tahoe Therapeutics)
Set type: drug perturbation
Association: gene-drug perturbation associations by differential expression of gene following drug perturbation
Measurement: gene expression by RNA-seq

Increased expression (100):
VIM, SEMA3A, NLGN1, HSP90AB1, HSP90AA1, MMP12, NAP1L1, TMEM41B, ITGB1, DCBLD2, ALDH1A1, VMP1, STARD4, DST, PCDH7, SCD, YAP1, ROBO2, TMSB10, ANXA1, ERC1, TENM3, RPS3, RRM2, ANKRD12,
CUBN, PDE4D, NPM1, RPS12, ERRFI1, HNRNPA2B1, EHBP1, BIRC3, SEMA3C, PDGFC, RERE, SERPINB2, SPATS2, USP34, AHNAK, ZBTB20, JMJD1C, TXNRD1, MYL6, DDX5, NEBL, RPLP1, LPP, PGK1, PTGES3,
MYL12B, ATP11A, ERBB4, DPYD, DYNC1H1, HMGA2, PRKDC, KLF6, IMMP2L, LDHA, SMC4, HSP90B1, CCSER1, CRIM1, CTNNA1, MYL12A, GJA1, HNRNPU, AKT3, PEG10, SMYD3, EDARADD, TAS2R14, TPI1, NCAPD2,
ACTR2, IGF2BP3, LRBA, ADIPOR2, MBNL1, CELF2, NEGR1, ARL6IP1, HERC4, MTAP, WWOX, EXOC6B, CLTC, ZSWIM6, ASPH, RPL26, SQSTM1, RAD51B, ARL15, EXOC4, TMEM123, GARS1, CEP192, CALR, LMO7

Decreased expression (100):
GAPDH WDR43 RPS23 ATP5F1B CCNL1 MDM2 RPL35A RAB7A ACTG1 FTL FOSL1 HMGA1 RPS29 RPS15 PLK2 POTEF MAP1LC3B ADNP TRMT112 INTS6 TSC22D2 RPS10 RPS26 HLA-A RPS11
PARD6B AREG HSPB1 RYK RPL8 NAA15 PDIA3 SETD5 CHCHD2 PER1 FOXJ3 FTH1 GTPBP4 WDR45B RPL21 PUM1 NOP58 RLF LDHB RPL34 ICAM1 RPS14 P4HB USPL1 MED17
EGR1 CSNK1A1 PPP4R2 HLA-B POLR2A GOLGB1 ATN1 NDUFV2 RBM25 GOLGA4 RBM33 DDX18 PPP4R3A FRS2 PRPF3 PRELID1 ANKHD1 SCAF8 EIF3H TBCA CDK2AP2 RPIA PRPF8 NFYA UGCG
B4GALT5 LRPPRC TIGAR AHCTF1 TNFAIP3 PPDPF MDM4 PPM1D EWSR1 BMPR1B KCMF1 SERPINE1 TAPBP FASN PPIB LATS2 EPHA2 ABCF1 HBS1L WWC1 ATG3 CYB5R3 SRGAP1 NDUFS8 GNA13
